Gene set: Genes Up-Regulated In CPSF6 Binding Sites In MEFs From Mbnl1/2 KO Myotonic Dystrophy Mice Vs WT Mice GSE60487
Species: Mus musculus
Database: Enrichr library HDSigDB Mouse 2021
Study: GSE60487
Set type: gene signatures collected for Huntington's disease research
Resource: https://www.hdinhd.org/

Genes (179):
Snx27, Lrrc75b, Rnps1, Sorbs2, Ppp2ca, Naa15, Akap11, Plod2, Dek, Uty, Armcx4, Haus6, Ubxn7, Cep89, Usp7, Six2, Usp14, Csgalnact2, Rny1, Ptprj, Terf2, Zbtb1, Polb, Ppm1e, Pitx2,
Zc3h6, Tenm3, Rnf19b, Hacd4, Pi4kb, Ankrd12, Prkd3, Uba52, Atp6ap1, Ecd, Tmpo, Dock3, Atp13a3, Sptssa, Dyrk1a, Stx17, Plxnd1, Mutyh, Vps35, Cdh11, Pdik1l, Nubp1, Arhgap11a, Glod4, Plxna2,
Cops7a, Haus8, Elmo3, Runx3, Neurl1b, Cpt1a, Nmt2, Sugp2, Wdpcp, Slc30a4, Skil, Scrn1, Carhsp1, Col8a2, Alx1, Dab2, Ncoa3, Elf2, Cdip1, Usp6nl, Crebrf, Fmod, Matr3, Flt1, Pura,
Lrp6, mt-Te, Mib1, Fnbp1, Cd2ap, Gins2, Slc31a1, Rack1, Eml4, Cux1, Exoc6b, Rorb, Cluh, P2rx4, Slc25a46, Kif2a, Alx4, Pax3, Cpsf6, Top2a, Hoxb6, Sec62, Rfwd3, Dnttip2, Maml3,
Ppp1r16a, Pbx3, Fubp1, Cenpu, Cadm1, Xpr1, Cnep1r1, Sh3d19, Stxbp1, Scarb1, Hoxb4, Slf2, Foxp1, Zc3h7a, Foxp2, Rictor, Pkn1, Lap3, Sugt1, Snap23, Mki67, Appbp2, Slc35a3, Setd3, Cdk17,
Usp10, Farp2, Stmn1, Met, Crebbp, Syne2, Tsc22d2, Elavl1, Msh5, Klhdc2, Cep70, Mapk8ip1, Slc9a6, Necap1, Xiap, Akap12, Smc4, Larp4, Nck1, Eml5, Tia1, Hoxb5, Hip1, Hoxc6, U2surp,
Hras, B3gnt2, Hunk, Meg3, Degs2, Tuba1b, Gspt1, Lifr, Flt4, Olfml2b, Lpar3, Asf1b, Cbx5, Dhx30, Ptgis, Ttc3, Epas1, Celsr2, Dazap2, Adgrl1, Ift172, Chst1, Zfhx4, Ptprz1, Yy1,
Srsf3, Tent4b, Slx4, Clmn
